Organism: Homo sapiens
Source: Enrichr library LINCS L1000 Chem Pert Consensus Sigs
Set type: genes differentially expressed after treatment with a drug or compound
Resource: https://maayanlab.cloud/sigcom-lincs/#/Download

Up-regulated or higher (248):
AAMDC, ABCA7, ACO1, ACOT7, ADA, ADCY9, ADRB2, AGTPBP1, AKAP12, ALDH2, ALDOC, ANOS1, APLP2, ARHGAP29, ARHGEF3, ARL3, ASRGL1, ATG2A, ATP1B1, ATP6V1D, BAMBI, BLVRA, BLVRB, BNIP3L, CAP1,
CAV2, CCND3, CCNG2, CD55, CD9, CDKN1A, CDKN1C, CETN2, CFD, CHI3L1, CHKA, CHST12, COG5, CORO1A, COTL1, COX7A2L, CPD, CREG1, CRK, CSRP2, CXCL1, CYB5R1, CYFIP2, CYP46A1, DAB2,
DCTN3, DGKA, DHCR7, DHRS2, DNAJB1, DNAJC6, DSTN, DUSP14, EDNRB, EFEMP1, EFHD1, ENAH, EZR, FABP4, FADS3, FAM107A, FAM117A, FBLN5, FBXO2, FDFT1, FKBP1B, FNBP1L, FOXO4, FUCA1, FYB1,
FYN, G6PD, GABARAPL2, GALNT10, GATA6, GCA, GCDH, GDE1, GLRX, GMCL1, GNAI2, GNS, GOLGA7, GPD1L, GPN3, GPX3, GRK5, GRN, GSDMB, HEBP1, HECA, HGF, HPCAL1, HSDL2, HSPA1A,
IDI1, IER3, IFI27, IFI6, IFIT1, IFT57, IL32, IMPA2, INSIG1, INSIG2, ISG15, ITGA6, ITM2A, ITM2C, JPT1, KCTD12, KCTD5, KIF5C, KRT7, L1CAM, LBH, LGMN, LIMA1, LIMCH1, LIPA,
LMCD1, LPIN1, LRRN3, LTA4H, MAN2B1, MDH1, ME1, MGST3, MID1, MLF1, MNAT1, MSMO1, MT1X, MXRA7, NARF, NCOA3, NDRG1, NDRG3, NEDD9, NEU1, NFIL3, NHERF1, NME7, NMT2, NMU,
NOSIP, NOTCH2, NPC1, NPC2, NQO2, OAT, OLFM4, ORMDL2, OSBPL8, OSTM1, PALLD, PBXIP1, PCMT1, PCOLCE2, PCSK1N, PDE6D, PEG10, PGF, PID1, PIN1, PKIG, PKM, PLA2G15, PLA2G2A, POP5,
POR, PRKAR2B, PRKCA, PRKCD, PROM1, PTGDS, PTGER4, PTPN1, RAB11FIP1, RAB29, RABAC1, RAD9A, RAP1GAP, RCAN1, RECK, REXO2, RGS10, RHOB, RIMS3, ROGDI, RPS6KA1, RPS6KA2, RRAS, RTN2, RTN3,
SC5D, SCPEP1, SDC4, SERPINB9, SIX1, SKAP2, SLC14A1, SLC15A2, SLC1A1, SLC25A4, SLC9A6, SMAD7, SNAP23, SOX9, SST, STAT1, STC1, STK17A, STOM, STX7, STXBP1, SULT1C2, TAX1BP1, TBPL1, TFRC,
TIAM1, TIMP3, TIPARP, TM7SF2, TMEM135, TNFSF10, TPST2, TRAK2, TRAPPC4, TSPAN13, TUBA1A, TUBB2A, TUBB2B, TUFT1, UBE2N, UCP2, VAMP1, WDR47, WDTC1, WFS1, WIPI1, YPEL5, ZNF277

Down-regulated or lower (248):
BCLAF1, BRD1, HOXB2, TGFB1I1, TLK1, THUMPD2, NMI, RRN3, S100A7, PPIF, ZNF512B, FERMT1, GALNT7, CREBBP, TRIP6, ECM1, SPRY2, CLEC11A, RAB25, NETO2, CTCF, CA12, MTA1, AKAP8, USP22,
ANP32B, KMO, HOXA10, C1R, METTL1, HMGB2, GAS2, POGK, ARHGEF2, ESR1, TUBGCP3, DCTD, BEX1, HDGF, MCM7, NCOA2, IRS2, CTPS2, FKBP11, ZBED1, LANCL2, RTP4, HMGB1, PPP4R3A, FBXW4,
UBE2E3, KLK10, LMNB1, PTP4A3, CDK2AP1, ZFP64, GINS3, PDGFA, SLC35F2, ANO1, NRIP1, ING3, SERPINA1, PIP, DKC1, COL6A2, FHL2, MLPH, GBE1, MRPL15, PRPS2, NEK3, XBP1, PARVB, POLR3E,
FKBP10, COL5A2, GSTO1, RBMX, TCERG1, SPRR1A, GPX2, PON2, COCH, LTF, SF3B3, ANKRD10, ADI1, MCM2, HMGA2, KRT6A, LAD1, JADE2, SLTM, CASD1, KAT6B, SPRR3, MICALL1, KHNYN, SPARCL1,
CEBPD, RCN1, VRK2, EPCAM, IL1RN, CCNA2, SORBS3, KCTD15, FXYD3, HNRNPAB, RPL10, CYTIP, SIAH2, CCNB2, FOXM1, NAXD, GSDME, AEBP1, ZWINT, SENP6, GABPB1, ATF1, EREG, PHF2, SETD6,
ECPAS, LMNB2, NFKB1, PCK2, RIPK2, EMP3, LRRC41, MTPAP, NSD2, EXOSC8, SFRP4, SREK1, MDK, BAZ1A, CRISP3, MCM9, RAD23B, DPH2, TOR1A, SCAF8, SRSF7, ODC1, SUV39H1, DKK1, C1S,
SFRP1, AQP9, KRT13, SPR, COL1A2, UBE2C, OLFML2B, WEE1, GINS2, CELSR1, BDH1, SLC25A15, COL3A1, SLC7A1, MAPK13, PBLD, RELB, MCCC2, HGSNAT, ATF5, GREB1, UFC1, PIR, SRSF11, TP53,
RRM1, CCND1, OBSL1, KEAP1, ALDH5A1, PPIB, P4HTM, TSKU, PHF11, MCM5, NSMAF, CBR3, FXN, IL20RA, SLC27A2, GUCY1A1, CTSO, ZBTB38, ELF1, NUP62, C2CD5, PIGB, PDIA3, SCUBE2, STK10,
PMF1, GATAD1, POLE2, STEAP3, HNRNPD, ASPN, COMT, NFKBIA, DUT, DLG5, NBN, FMOD, GRIA2, NID1, RABEP2, GPM6B, HOXB7, TNFRSF17, CLIC2, ZC3H4, MLLT11, OGFOD3, SPAG7, ST7, FOSL1,
PER2, RBM26, DDX21, CTSK, SLC19A1, GALNT12, ALDH3A1, PARP2, GSAP, APOBEC3B, IRAK1, PCLAF, MEIS2, ZBTB20, AUTS2, RRM2, PLK1, TYMS, ELF4, POSTN, CTPS1, GPNMB, TDO2

Gene list: NCH-51
